Organism: Rattus norvegicus
Source: Enrichr library DrugMatrix
Set type: genes differentially expressed in rat or human cells and tissues after a compound
Resource: https://ntp.niehs.nih.gov/drugmatrix/

Up-regulated or higher (307):
Hmgb1, Gclm, Vps29, Maf, Cycs, Selenbp1, Rab29, Pah, LOC100125365, Xpo1, Gstp1, Fth1, Rpl6, Pef1, Tmbim6, Cd74, UGT1A6, Scnm1, Sfr1, Ppp2ca, Wwc2, Anp32a, Ube2j2, Tsc22d4, Micos10,
Plau, Arl6ip5, Sdcbp, Tmem126a, Cxcl12, Eef1b2, Agxt2, Ccdc47, Gstt3, Gstm1, Gsta3, Ca2, Cib1, Hspe1, Mrps35, Ankrd46, Atp5f1c, Tmed2, Gars1, Rbbp7, Rpl10a, Cyp4a8, Rps8, Akr7a3, Plrg1, Dynll2,
Ak3, Echs1, Bpnt1, RT1-Da, Gk, Tsen34, Tmed4, Galnt2, Spp1, Sec11a, Mpp1, Rbm3, Dnajc9, Pgrmc1, Acsl3, Akap17a, Psma1, Cryab, Sephs2, Acadl, Uap1l1, Cpt1a, Nat8f3, Gdi2, Retsat,
Igfbp5, Sypl1, Ip6k1, Eif4a1, Abcc4, Lyplal1, Usp2, Rbp1, Bri3, Ccnt2, LOC685548, Dusp7, Pyroxd2, Lamp2, Cp, Rps15, Fuca1, Nsmaf, Smim14, Smad5, Tns1, Pck1, Sod2, Esd, Prdx1,
Nnt, Id3, Stard7, Adtrp, Fam120a, Rnasek, Hmga2, Dnaja2, Bmp4, Slc17a5, Adi1, Slc25a30, Hibadh, Manf, Inhbe, Psmc2, Mgst1, Atp2b1, Man2c1, Napa, Gtf2h5, Rab24, Rtcb, Auh, Arf4,
Anpep, Kmo, Mrpl41, Trnt1, Cpq, Rmdn3, Nr1d2, Akr1a1, Ankrd37, Ewsr1, Ddx6, Hand1, Ddx27, Nit1, Bdh2, Rpl10, Atp6v1c1, Mpc1, Folr1, Rtl8a, Mfn2, Npm1, Prodh1, Sf3b2, Plac8,
Src, Commd8, Prlr, Gspt1, Use1, Acaa2, Ephx2, Tspan3, Decr1, Coprs, Rida, Nlgn2, Atp1b1, Slc4a4, Arl8b, Rps3a, Fhl1, Grn, Atp5mc1, Slc37a4, Emc3, Mrpl43, Hmgn3, Cstb, Palm2akap2,
Fcf1, Galnt11, Tomm22, Lamtor2, Rhoa, Rpsa, Hadhb, Guk1, Prelid1, Aadat, Cd53, Popdc2, Arid2, Fbxo22, Timm17a, Aldh6a1, Mtmr6, Rnf181, Ivd, Pcbp1, Ezr, Gamt, Tmlhe, Pmm2, Tmt1a,
Igfbp3, Clta, Mgp, Slc30a9, Acaa1b, Snrpb, Rps19, Dst, Efr3a, Snx5, Crat, Hmgn1, Mxd4, Atp5f1a, LOC103690178, Glb1, Phb2, Pacsin2, Lrpap1, Rpl23, Ugdh, Cyp2e1, Upb1, Akr1b15, Hspa8,
Ldhb, Chd1l, Erlin1, Fxyd2, Rnf5, Dmgdh, Mrps18b, Plekhb2, Nr0b2, Hnrnpf, Cnot8, Fst, Pnpla2, Gsr, Ptgds, Apoe, Apoo, Araf, Atp6v0b, Fbxw5, Slc22a1, Rere, Zbtb7a, Atp6v0e2, Ehhadh,
Ethe1, Bsg, Atad1, Cert1, Adhfe1, Nop53, Ube2b, Rraga, Kcna2, HIAT1, Grhpr, Dhtkd1, Cyb5a, Sert1, Ephx1, Hadh, Slc27a2, Rad23b, Rps11, Thnsl2, Ccl6, Cd63, Acsl1, Adora3, Tomm20,
Mat2b, Eci3, Ndufb10, Ltap1, Cul3, Mif, Gda, Rab5a, Suclg1, Oxa1l, Septin4, Rab5if, Glyatl2, Glod5, Slc7a9, Adh1c, Jade1, Gclc, Sostdc1, Mgat3, Gldc, G0s2, Acox1, Eif3g, Canx,
Tacr1, Agtrap, Klk1b3, Ppp2cb, Umod, Marchf6

Down-regulated or lower (293):
Abhd17c, Acly, Acsm2, Acss2, Acta2, Acy1, Adss2, Ahcy, Akap12, Alas2, Anapc5, Ankrd13c, Ap2m1, Arhgap8, Arl2bp, Aspa, Atf3, Atp5mc2, Atp5mc3, Atp5mf, Atp5pb, Atp5po, Banf1, Bckdhb, Bkgd,
Bmal1, Bok, Btg2, C18h18orf32, C5h1orf210, Calb1, Calm2, Calml4, Camk2n1, Carhsp1, Ccn2, Ccni, Ccnl1, Cebpd, Ces1c, Cfl1, Cggbp1, Chchd3, Ciapin1, Clpx, Cltrn, Cmbl, Cnn3, Col18a1, Col4a5,
Comt, Cope, Cops9, Copz1, Cotl1, Cox5a, Crem, Csde1, Cuta, Cx3cl1, Dao, Dapk1, Dcxr, Ddit4l, Defb1, Degs1, Depp1, Dio1, Dlc1, Dnajc15, Dpp4, Dram2, Dstn, Dus1l, Dynll1,
Egf, Ehd1, Eif2s1, Eif4g2, Eln, Enpep, Eps8, Espn, Etnk1, Faap24, Fahd1, Fahd2a, Fam98b, Fbln5, Fbp1, Fgf9, Flna, Fos, Furin, G6pc1, Gadd45a, Gal, Gatm, Gbe1, Ghdc,
Glul, Gng13, Gpn1, Gpx3, Grem1, Gsta2, Gucy1b2, H1f0, Hao2, Hnrnpm, Hpcal1, Hsd11b2, Hspa4, Iah1, Ibsp, Ier2, Ifngr1, Igsf11, Immt, Inmt, Irf2bpl, Itm2c, Jtb, Jun, Khk,
Kiaa1191, Klc4, Klf9, Pnp, Lage3, Lamtor1, Laptm4b, Ldha, Lgals3bp, Lgalsl, Lmcd1, LOC302085, LOC690109, Lrp2, Lypla2, Macroh2a1, Mal2, Manba, Mpst, Mrfap1, Mrpl52, Msmo1, Nap1l4, Ndfip1, Ndrg1,
Ndufb11, Ndufb8, Ndufs2, Nedd8, Nek7, Nfe2l2, Nherf1, Nid2, Ninj1, Nme2, Nrep, Nudt18, Osgin1, P4hb, Pacc1, Pan3, Park7, Pcca, Pcolce, Pdia3, Pecr, Per1, Pfdn5, Pgam1, Pgk1,
Pitpnb, Pkig, Pklr, Plat, Plpbp, Pnrc1, Polr2f, Ppfibp1, Ppp1cc, Ppp1r1a, Ppp2r1b, Prc1, Prdx2, Prph, Prr13, Psat1, Psmb7, Psme1, Psmg1, Psph, Ptpn11, Pts, Pttg1ip, Rab17, Rack1,
Raly, Ran, Ranbp1, Resf1, Retreg1, RGD1564906, RGD1565157, RGD1565889, Rheb, Rin2, Rnf128, Rnf19a, Rnpep, Rpl12, Rpl32, Rps20, Rps6, S100a1, S100a16, S100a4, Sae1, Samm50, Sdhb, Sdhd, Selenof,
Selenop, Sgta, Shmt2, Slc16a1, Slc25a25, Slc25a3, Slc29a3, Slc38a2, Slc3a1, Slc45a3, Slc7a12, Slco1a1, Smpd1, Snw1, Snx3, Sod1, Sparc, Spp2, Sptbn1, St3gal6, Stat3, Stmn1, Stt3b, Sub1, Swi5,
Taf13, Tagln, Tagln2, Tbca, Tceal9, Tff3, Tgm2, Tgoln2, Thada, Thap4, Tln1, Tmed10, Tmed7, Tmem134, Tmem223, Tmem252, Tmem39b, Tmem50a, Tnc, Tnfrsf12a, Tnfsf12, Tob2, Tpcn1, Tpm4, Tpt1,
Trak1, Trappc2, Trim35, Tsc22d1, Tsku, Tuba1b, Tubb4b, Tubb5, Txn1, Txndc15, Txnip, Ube2l3, Uqcrh, Usp5, Vim, Wfdc2, Zfand6, Zfp36

Gene list: Trichloroethylene-1230 mg/kg in CMC-Rat-Kidney-3d
